Organism: Homo sapiens
Source: Enrichr library LINCS L1000 Chem Pert
Set type: genes differentially expressed after treatment with a drug or compound
Resource: https://clue.io/

Up-regulated or higher (43):
- ADA2 (adenosine deaminase 2)
- AGTR1 (angiotensin II receptor type 1)
- ALDH1A1 (aldehyde dehydrogenase 1 family member A1)
- AREG (amphiregulin)
- C1S (complement C1s)
- CD14 (CD14 molecule)
- CEMIP2 (cell migration inducing hyaluronidase 2)
- CFD (complement factor D)
- CLU (clusterin)
- CNOT4 (CCR4-NOT transcription complex subunit 4)
- CYBA (cytochrome b-245 alpha chain)
- CYBB (cytochrome b-245 beta chain)
- EGR1 (early growth response 1)
- FOLR1 (folate receptor alpha)
- FUCA1 (alpha-L-fucosidase 1)
- GAP43 (growth associated protein 43)
- GRIA2 (glutamate ionotropic receptor AMPA type subunit 2)
- HBB (hemoglobin subunit beta)
- LGALS3BP (galectin 3 binding protein)
- MAN1C1 (mannosidase alpha class 1C member 1)
- MED13L (mediator complex subunit 13L)
- MEG3 (maternally expressed 3)
- MFAP5 (microfibril associated protein 5)
- MXRA7 (matrix remodeling associated 7)
- NAMPT (nicotinamide phosphoribosyltransferase)
- NAP1L3 (nucleosome assembly protein 1 like 3)
- NFAT5 (nuclear factor of activated T cells 5)
- NRCAM (neuronal cell adhesion molecule)
- OLFML3 (olfactomedin like 3)
- PPFIBP2 (PPFIB scaffold protein 2)
- PRSS23 (serine protease 23)
- QDPR (quinoid dihydropteridine reductase)
- RPS4Y1 (ribosomal protein S4 Y-linked 1)
- SORL1 (sortilin related receptor 1)
- STAB1 (stabilin 1)
- STMN2 (stathmin 2)
- TCAF1 (TRPM8 channel associated factor 1)
- TCIM (transcriptional and immune response regulator)
- THSD7A (thrombospondin type 1 domain containing 7A)
- TPP1 (tripeptidyl peptidase 1)
- TSPAN7 (tetraspanin 7)
- TXNIP (thioredoxin interacting protein)
- ZEB2 (zinc finger E-box binding homeobox 2)

Down-regulated or lower (39):
ACAT2, AK4, ANXA1, AZGP1, BNIP3, CALML3, CAV1, CBR3, CELF2, CXCL14, DBI, DDIT4, ENO1, FAM162A, HAT1, HOPX, HTRA1, IPO13, JCHAIN, KDM3A, KLK5, KRT14, KRT17, KRT5, LPL,
MMP7, NIBAN1, PGK1, PSMB8, S100A7, SCGB2A2, SHB, SLC16A3, SNRPB, TMEM158, TMEM45A, YME1L1, ZNF395, ZW10

Gene list: LJP009 PC3 24H-ALW-II-38-3-10
